Gene list: Ffar4 KO mouse GSE32095 sample 440
Species: Mus musculus
Database: Enrichr library Gene Perturbations from GEO
Study: GSE32095
Set type: genes differentially expressed after knockdown, knockout, mutation or overexpression of the named gene
Resource: http://www.ncbi.nlm.nih.gov/geo/

Up-regulated or higher (427):
3110073H01Rik, A1cf, Aadac, Abcb11, Abcc3, Abcd3, Abcg2, Acaa1b, Acaa2, Acad11, Acadm, Acadvl, Acat1, Acbd5, Acot1, Acot2, Acox1, Acsl1, Acsl5, Acsm1, Actb, Adh1, Adh4, Adh5, Adipor2,
Afm, Agmo, Agt, Agxt2, AI195470, Ak2, Ak3, Akip1, Akr1a1, Akr1c12, Akr1c13, Akr1c14, Akr1c19, Akr1c20, Akr1c6, Akr7a5, Alad, Aldh1a1, Aldh1a7, Aldh3a2, Aldh6a1, Aldh9a1, Amy1, Angptl3, Angptl4,
Aox1, Aox3, Ap3s1, Apoa5, Apob, Apoc1, Aqp9, Arl6ip1, Arrdc3, Asgr1, Asic5, Atp5f1a, Atp5f1d, Atp5f1e, Atp5mc3, Atp5mk, Atp5pb, Atp5pf, Bbox1, Bcap31, Bckdhb, Bdh1, Bkgd, Blvrb, Btg1,
C1qbp, C2, C3, Ca3, Calr, Cat, Ccdc107, Cd164, Cd1d1, Cd81, Cept1, Ces1c, Ces1d, Ces1e, Ces1f, Ces1g, Ces2a, Ces2c, Ces2e, Cfhr1, Cfi, Chdh, Chp1, Chpt1, Clec2d,
Cmpk1, Cnbp, Comt, Cox4i1, Cox5a, Cox6b1, Cox6c, Coxfa4, Creg1, Crot, Cryz, Csad, Cst3, Ctsh, Cyb5r3, Cyc1, Cyp1a2, Cyp27a1, Cyp2a12, Cyp2a5, Cyp2c23, Cyp2c29, Cyp2c38, Cyp2c39, Cyp2c68,
Cyp2c70, Cyp2d10, Cyp2d22, Cyp2d26, Cyp2d9, Cyp2f2, Cyp2j5, Cyp3a11, Cyp4v3, Dazap2, Dbi, Ddah1, Ddx3x, Decr1, Depp1, Dhrs3, Dhrs4, Dmgdh, Dnajb9, Dpys, Dynlrb1, Ebpl, Ech1, Edf1, Egr1,
Ehhadh, Eif4a2, Eif5, Elob, Elovl3, Elovl5, Eno1b, Enpep, Entpd5, Ephx1, Ephx2, Erdr1x, Esd, Etfa, Etfdh, F13b, F2, F5, Fabp1, Fabp2, Fbp1, Fdx1, Fkbp2, Fmo1, Gabarapl1,
Galk1, Gcdh, Gclc, Gclm, Gcsh, Ghitm, Ghr, Gjb2, Gk, Glo1, Glrx5, Glud1, Cycs, Gm10221, Gm13430, GM3601, Gm4076, Gm5526, Gm6788, Gpd1, Gpx4, Grhpr, Gsta1, Gsta2, Gsta3,
Gsta4, Gstk1, Gstm1, Gstt1, Gucd1, H2-Q10, H3f5, H6pd, Hadh, Hagh, Hao1, Hax1, Hbb-b1, Hectd1, Herpud1, Hhex, Hibadh, Hmgcl, Hmgcs1, Hmgcs2, Hpgd, Hsd11b1, Hsd17b11, Hsd17b12, Hsd17b13,
Hsd17b4, Hsd17b6, Hsd3b5, Hsd3b7, Hsdl2, Hsp90ab1, Hspa1b, Hspa5, Hspd1, Idh1, Iigp1, Inhca, Inmt, Iqgap2, Iscu, Itm2b, Ivns1abp, Keg1, Khk, Klkb1, Kng1, Krt8, Kyat3, Lamp2, Lap3,
Leap2, Lect2, Lipa, Lipc, LOC100503721, Man1a, Manf, Maob, Marchf8, Mbl1, Mcrip2, Mgll, Mlxipl, Mmd, Mpc2, Mreg, Mrfap1, Msra, Msrb1, Mttp, Mup7, Ndfip1, Ndufa13, Ndufa2, Ndufa5,
Ndufb10, Ndufb3, Ndufb4c, Ndufb7, Ndufb9, Ndufc1, Ndufs5, Ndufs6, Ndufs8, Ndufv1, Nherf1, Nipsnap1, Nit2, Nr0b2, Nr1i3, Hrg, Nsfl1c, Oaz1, Oaz1-ps, Otc, Paics, Pank1, Paqr9, Pbld1, Pcbd1,
Pcbp2, Pcnp, Pcyox1, Pdha1, Pdia3, Pebp1, Pecr, Perp, Pex11a, Pex7, Pgrmc1, Phb2, Phlda1, Pigr, Pik3ap1, Pipox, Plin2, Pnp, Pnp2, Pnpla7, Pon1, Ppia, Ppib, Ppp1ca, Ppp1r3b,
Prdx1, Prdx3, Prdx6, Proc, Psma4, Psma5, Ptges3, Ptgr3, Ptma, Ptp4a2, Pttg1ip, Pygl, Raph1, Rarres1, Rarres2, Rbbp7, Rdh7, Rdh9, Rdx, Reep6, Retsat, Rgn, Rida, Rnaset2b, Rnf125,
Rnf128, Romo1, Rpl23a, Rps27l, Sar1b, Cd36, Scd1, Sdha, Sec14l2, Serpinc1, Serpind1, Serpinf1, Sfr1, Skp1, Slc16a1, Slc16a7, Slc17a2, Slc17a3, Slc22a30, Slc25a13, Slc25a20, Slc25a47, Slc25a5, Slc27a2, Slc27a5,
Slc2a2, Slc40a1, Slc47a1, Slco1a1, Slco1a4, Slco1b2, Snhg8, Snx3, Sod2, Sord, Sqstm1, Stbd1, Suclg2, Sult2a8, Me1, Tedc2, Tfpi2, Tgoln1, Timd2, Timm13, Tkt, Tm4sf4, Tm7sf2, Tma7, Tmbim6,
Tmem205, Tmprss6, Tmsb4x, Trf, Trp53inp1, Tsc22d1, Ttpa, Tuba1b, Tuba4a, Txn1, Ugdh, Ugp2, Ugt1a10, Ugt2a3, Ugt2b1, Ugt2b34, Ugt2b35, Ugt2b36, Ugt2b5, Ugt3a1, Uox, Upb1, Uqcr11, Uqcrc2, Vcp,
Vnn1, Zmpste24

Down-regulated or lower (171):
0610005C13Rik, 1200015M12Rik, 3930401B19Rik, A130040M12Rik, Aadat, Aass, Abcc2, Acnat2, Ahcy, Ahsg, Alas1, Alb, Ang, Ankhd1, Apoa1, Apoa2, Apoa4, Apoc3, Apoc4, Apoe, Apof, Apom, Aprt, Por, Arg1,
Asl, Tat, Atosa, Azgp1, B2m, Bhmt, C1rb, C4b, C9, Cdkn1a, Cdo1, Ces3b, Clu, Cpn2, Cps1, Cth, Ctse, Ctsl, Cyp17a1, Cyp2c37, Cyp2c50, Cyp3a13, Cyp4a10, Cyp4a14, Cyp4a31,
Cyp7a1, Cyp7b1, Ddit4, Decr2, Crp, E430024C06RIK, Eef1a1, Elovl2, Fga, Fgb, Fgg, Fgl1, Fh1, Ftl1, Gadd45g, Gls2, Gm12191, Gm13363, Gm3150, Gm3579, Gm8225, Gnmt, Got1, Gpcpd1, Gpt2,
Gpx1, Grn, Gstp1, H1f2, H2-T13, Hal, Hamp, Hc, Hgd, Higd1c, Hopx, Hpd, Hpx, Igfbp1, Igfbp2, Insig2, Itih3, Itih4, Kmo, Lcn2, Ldha, LOC100044627, LOC100048884, Lpin1, Lrg1,
Map1lc3b, Mat1a, Mbl2, Morf4l1-ps1, Moxd1, Mpc1, Mt1, Mt2, Mthfsl, Mug1, Mug3-ps, Mup10, Naca, Ncoa4-ps, Nlrp12, Nnmt, Nudt7, Oat, Orm1, Orm2, Plin5, Ppa1, Pptc7, Retreg1, Rnase4,
Rpl10, Rpl13, Rpl17-ps10, Rpl18a, Rpl23, Rpl28, Rpl4, Rpl6, Rpl9, Rplp0, Rps10, Rps11, Rps12, Rps16-ps2, Rps18-ps6, Rps27a, Rps27rt, Rps28, Rps29, Rps3a1, Rps6-ps4, Saa1, Saa2, Sds, Scara5,
Selenop, Serpina1a, Serpina1b, Serpina1c, Serpina3k, Serpina3n, Serping1, Slc25a15, Slc25a22, Slc37a4, Slc38a3, Slc7a2, St3gal5, Sult1a1, Sult1d1, Tdo2, Tspan31, Upp2, Vamp7, Vtn, Wfdc21
